Organism: Homo sapiens
Source: Harmonizome dataset Carcinogenome Chemical Perturbation Carcinogenicity Signatures
Set type: small molecule perturbation
Association: gene-small molecule perturbation associations by differential expression of gene following small molecule perturbation
Measurement: gene expression by L1000 assay

Increased expression (41):
CIAO3, ABCC5, EVL, MAMLD1, EPN2, HLA-DRA, NUDT9, LOC122526780, SQOR, RPP38, FZD7, STK10, HOXA10, MSRA, NOTCH1, HEBP1, CLPX, E2F2, GARRE1, TRAM2, SLC66A2, KCNN1, UIMC1, MRNIP, SIRT3,
GPR3, ENTREP2, POU4F1, VGLL4, MLLT11, MAP7, SLC26A2, RXYLT1, ZSCAN32, B4GALT7, SPTBN5, ALOX12, FAM234B, CACNB4, TAGLN3, MXD3

Decreased expression (21):
CDC20, ST6GALNAC2, SLC7A5, RFC2, PLK1, GDF15, HACD3, RPS4Y1, CDKN1B, CCNB1, VDAC1, MRPS2, GOLT1B, TUBB6, DNAJB6, ITFG1, WDR46, ITM2A, PSMB10, GSTT1, LSM5

Gene list: CRCGN014_HEPG2_24H:D19
d-mannitol 40.2 um perturbation at 24 h in HEPG2 (Carcinogenome)
